Gene set: LJP005 HA1E 24H-pelitinib-0.37
Species: Homo sapiens
Database: Enrichr library LINCS L1000 Chem Pert
Set type: genes differentially expressed after treatment with a drug or compound
Resource: https://clue.io/

Up-regulated or higher (61):
AARS1 ARHGEF2 ASNS ATF4 BCL11A CARS1 CBS CDKN1A CEBPB CEBPD CEBPG CHAC1 COL3A1 COL8A2 CTH CXCL13 CXCL9 DDIT4 EIF4EBP1 ELANE EMX2 FKBP5 FOXG1 GARS1 GOT1
GULP1 H1-0 HLA-DQA1 HMOX1 IDO1 IFITM3 KLF9 LITAF LTF MARS1 MKNK2 MMP9 MOCOS MTHFD2 NIBAN1 PCK2 PHGDH PLPP2 POU2AF1 PSAT1 PYCR1 RAB11FIP2 SERPING1 SHMT2 SLC1A4
SLC1A5 SLC38A1 SLC3A2 SLC7A11 SPRY2 TBC1D31 TCEA1 TFPI2 TRAF5 TRIB3 WARS1

Down-regulated or lower (66):
GEM, LAMP5, CSGALNACT1, HOMER1, CYP1B1, CLIC3, PLAC8, RIN2, PRDX4, SC5D, HSPB8, LAPTM4B, KCNJ16, SEC61G, MSMO1, BST2, TLR4, ACOT9, PGK1, AKR7A2, BNIP3L, INSIG1, SFRP1, CDC42, HMGCS1,
TFRC, SRGN, CD24, WWTR1, IGFBP3, DHCR24, SLC16A3, TMEM45A, GPRC5A, TACSTD2, TBX2, PLOD2, GSTM3, SMAD3, HILPDA, CYP51A1, TM4SF1, PDGFC, P4HA2, EGR3, PGM1, IDI1, ATP6V0E1, MMP7, MATN2,
PBX3, BNIP3, SEMA3C, EPHA3, HBEGF, AK4, PTHLH, TGM2, TBX3, DEFB1, MGP, WT1, FDFT1, KDM3A, RBP1, AOC1
